Organism: Mus musculus
Source: Enrichr library HDSigDB Mouse 2021
Set type: gene signatures collected for Huntington's disease research
Resource: https://www.hdinhd.org/

Genes (82):
Adamts16, Aifm3, Aldh1a3, Arhgef16, B3gnt4, Btbd16, C2, Cabp7, Cacng5, Camk2n2, Ccdc190, Cdca7l, Chat, Cldn19, Col15a1, Cotl1, Ctbp2, Depdc1b, Drd5, Ecel1, Elfn1, Enho, Etnk2, Fam186b, Fbln5,
Gdpd2, Gli1, Gpr153, Gpr4, Grin2d, Gstt1, Homer2, Hopx, Hrob, Il33, Ip6k3, Itih3, Kcnk13, Kcnk5, Lmo1, Lrat, Ly6g6f, Mcam, Mmp15, Mrgpre, Nbl1, Ngfr, Nhlrc4, Nnat, Nppc,
Npr1, Nudt17, Pde8a, Pdlim2, Pgf, Plp1, Pmaip1, Ppp1r14c, Qdpr, Sema4g, Sema6d, Shd, Shisa6, Slc12a8, Slc24a3, Slc25a18, Slc25a48, Slc5a7, Slc6a11, Sncg, Susd2, Svep1, Thrsp, Tmem114, Tmem266,
Traf1, Treml2, Trpc3, Tspan2, Tspan33, Whrn, Wnt5b

Set: Down-regulated Genes In Striatum From The 75 Wk MJD84.2 Mice GSE107958
Study: GSE107958
